# Mir-23 27 24 Clusters GSE75909 3

Organism: Mus musculus
Source: Enrichr library RNAseq Automatic GEO Signatures Mouse
Set type: genes differentially expressed between conditions of a GEO RNA-seq study

Up-regulated or higher (250):
1110065P20Rik, 1700056E22Rik, 3830403N18Rik, Abca5, Actn2, Adam4, Adora3, AI606181, AK010878, Aopep, Apobec3, Armc12, Arpc1a, Arrdc4, Asb14, Asb18, Atf4, Atg101, Atp6v0c, B330016D10Rik, B3gnt4, Bag2, Bambi-ps1, BC094916, Bckdhb,
Bnip5, Brd8dc, Brix1, Bst2, Ccdc106, Ccdc117, Ccdc38, Cd1d2, Cd69, Cd74, Cd8b1, Cep70, Cfap418, Cmpk2, Cnga1, Cox14, Cox5b-ps, Cpa3, Cpsf4l, Cracdl, Cripto, Ctsk, Cxcr4, Daxx, Dclk2,
Ddx60, Degs2, Dgat1, Dhx58, Dnah14, Dnase2a, Doc2g, Dram2, E030030I06Rik, Eef1akmt2, Egr2, Eif3j1, Eno3, Entpd6, Ermard, Fhit, Fkbp11, Fn1, Gapdh-ps16, Garin1a, Gbp10, Gbp3, Gbp6, Gemin2, Gm10146,
GM10719, GM10801, Gm12185, Gm12191, Gm13092, Gm13436, Gm13461, Gm14017, Gm14226, Gm14388, Gm15807, Gm16199, Gm1818, Gm18537, Gm19187, Gm20257, Gm20481, Gm20604, Gm20657, Gm20662, GM21967, Gm28042, Gm28551, Gm42421, Gm44911,
Gm4540, Gm6085, Gm6136, Gm6480, Gm7019, Gm7420, Gm7860, Gm8113, Gm8369, Gm9435, Gm9923, Gnal, Guca1b, H2-DMb1, H2ac19, H4c17, H4c4, Hacd1, Hddc3, Herc6, Ifi206, Ifi213, Ifi27l2a, Ifi44, Ifih1,
Ifit1, Ifit3, Ifit3b, Ifitm3, Ifngr2, Igip, Iigp1, Il11, Il17f, Inka1, Insl3, Irf7, Isg15, Isg20, Isoc2b, Kbtbd3, Khdc3, Kpna2-ps, Lrrfip2, Ly6i, Lypd6b, Lysmd2, Mecr, Mef2b, Mndal,
Msantd1, Mx1, Mx2, Nacc2, Nampt, Ndufaf5, Neil1, Npff, Nudt13, Nxnl1, Oas1a, Oas2, Oas3, Oasl1, Oasl2, Odad4, Ogfod2, P2ry14, Parp12, Parp9, Pcna-ps2, Pcnx2, Pde9a, Pemt, Pfdn4,
Pgpep1l, Pheta1, Phf11c, Pi16, Plgrkt, Plin2, Plxnb2, Pnck, Pnldc1, Polr2l, Pp2d1, Psd2, Pttg1, Rasa4, Rnf32, RP23-385G14.1, Rpl9-ps6, Rplp1rt, Rps10-ps1, Rps15a-ps5, Rps19-ps3, Rps3a2, Rsad2, Rtp4, Setmar,
Shfl, Slc16a7, Slc22a13b, Slc22a23, Slc25a28, Slc39a4, Slc5a10, Slc68a2, Slc7a3, Smim26, Sned1, Snrpd1, Spata6l, Stat2, Sult6b2, Tdo2, Tdrd7, Thoc3, Tmem144, Tmem240, Tmem81, Tmem86b, Tmod1, Tor3a, Trafd1,
Trav11d, Trav16, Trav9d-1, Trbv30, Trim30a, Trim30d, Trim34a, Trit1, Tsr2, Ttc23, Txnl4b, Usp18, Xaf1, Xlr, Yy2, Zbp1, Zfp433, Zfp606, Zfp692, Zfp947, Zfyve28, Zkscan14, Zkscan5, Znhit3, Zswim7

Down-regulated or lower (250):
Lrrc32 Ccr4 Osbpl3 Knl1 Akap1 Plscr1 Gm2541 Gm14326 Ggta1 Fibcd1 Ccp110 Itgb1 Alox8 Atp1a3 Plekho2 Cenpe Gm5611 Endod1 Alcam Wfikkn2 Abitram Pcdhgb7 Lamc1 Nr3c2 GM26602
Septin11 Ifng Prlr Ccdc88a Gm7964 Irf5 Gm8399 Myo1e Sqle Ptpn13 Cand2 Kif20b Gucy1b1 Slc66a3 Rab11b-ps2 Pclaf GM20671 Zgrf1 Trav7d-4 Zfp1001 Phactr2 9230104M06Rik Tns4 Rpl27a-ps4 Crmp1
Zfp174 Trav7n-4 Il18rap 2210017I01Rik Atad5 Zfp382 Itgb8 Zfp971 Adam11 Gdf11 Gm12715 Gm14416 Gm15267 Synpo Cbx3-ps6 Gm8494 Trim2 Atp8a2 Dnaaf3 Il1r1 Acacb Il2rb Gm11407 Itih5 Zcchc3
Khdrbs2 Gm21985 Cxcr3 Kcnk6 Cenph Trip13 Cdh5 Csnk2a1-ps3 Cubn Atp2b4 Gm12669 Il9r Brip1 Scd3 Ccdc50 Foxp3 Ikzf2 Disc1 Zfp1002 Gm14300 Gm15801 Zdhhc2 Gm14410 4930503L19Rik Syt11
Gm28438 mt-Atp8 Ndufa11b Tmed2b Rab4a Polq Anxa2 Zbtb32 Capn2 Synj2 Gm14325 Zbed6 P2rx7 Zfp879 Bmf Stard8 Adamts9 Gm43552 Rap1gap2 Lpar5 Ralgds H4c18 Gm5913 Alms1 Hs3st3b1
Rbpj-ps3 Aspm Snn Chdh Lrrc75a Farp1 Trim16 Nebl Gm371 Gm11410 Akap12 S100a4 Rgs9 Nrn1 Gm8783 Tnfsf14 Pde11a Actg2 Fem1a Tbc1d16 Sema3d Gm28539 Gm5537 Anxa11 Gm5884
Gm12749 Angptl2 Smtn Cxcr5 Zfp991 Ttc39c Gm5460 Depdc1a Gm3973 Nrp2 Btbd8 Zfp536 Ffar1 Atp6v1a Gm3512 Mtmr9 Hells Chst2 Slc25a24 Mbtps2 Lrrk1 Gcnt1 Tox2 Mki67 Pla2g4b
Ccin Aurkb Epha4 Creb3l1 Gm10241 Rnf144a Gm12416 Fcrl1 Ndrg1 Slc39a14 Syne3 Rps18-ps5 Arhgef9 S100a6 Gpc1 Gm4202 Ncapg2 Gm4735 Gpr55 Atf6 Gapdhrt Ywhaq-ps3 E2f2 Gm14419 Gng2
Neb Spaar Cd55b A730061H03Rik Angptl7 Alpk1 Nynrin Ahnak Lrrc8b Gm3055 Pcnx4 Idi1-ps1 Fam124b Sytl2 Slc35g1 Gm11847 Arhgap31 Cep170b Cd44 Naip6 Camk2b Lrrc75b Itgae Ap3m1-ps Exoc4
Gucy1a1 Kcnk5 Gm10557 Scd2 Gm8741 Adam19 Nrp1 Mrip-ps Tiam1 Niban1 Maf Susd2 Rasgrf1 Rpl31-ps9 Gpr83 Ctdsp2-ps Serpina3g Pole Abcg4 Myo1f Gm15710 Slc4a11 Zfp41 Smoc1 Pgam1-ps2

Study: GSE75909
